Organism: Homo sapiens
Source: Harmonizome dataset LINCS L1000 CMAP CRISPR Knockout Consensus Signatures
Set type: gene perturbation
Association: gene-gene associations by differential expression of gene A following perturbation of gene B
Measurement: gene expression by L1000 assay

Increased expression (250):
AKR7A2, LPCAT1, AKR7A3, MAP7, DNAJA3, CA2, CXCL9, CEACAM6, CTNND1, EZR, COLEC12, CITED2, ENPP2, HOPX, S100A7, DTX4, PBX3, RBM47, SERPINB4, NFATC3, NVL, IMPA2, SEPTIN10, IL2RB, BANK1,
RHOB, GOLM1, CXCL13, GUCY2C, EPHB2, GBP1, TFF3, MTA1, RALB, BLNK, CCNG2, SIRT3, TTC39A, SMCHD1, MEX3D, ARNT2, FZD5, LIMCH1, RCBTB2, SYNGR3, SLC39A6, PLXNB2, PTCH1, SFTPA2, CLIC3,
TGFB1, IGF2BP3, MARCKSL1, MRPS2, ATP8A1, CST6, CDA, DSTN, SERPINB3, CNTNAP2, CAMK2N1, NXN, GZMA, SMCO4, POLG2, MLPH, AHCYL1, PI4KA, SERPINB9, MYOF, RHOBTB3, SPINK5, TOX3, CDKN1C, LGR4,
RAB25, MKNK1, AURKB, NLRP2, TENT4A, DNAJC12, YWHAH, SFTPC, CAPN2, IRF8, CAPZB, OPN3, ANOS1, PGD, GZMB, FLNB, CDC42BPB, VAMP1, EPHX3, RRP12, ACADVL, EPB41L4B, COTL1, AKT1, PACSIN2,
GZMH, ALDH3A2, CYB5A, MAP3K5, ABCC3, CCT5, BCAT2, P3H2, CBX1, MBOAT7, MEF2C, RNPEP, IGSF3, CYP11A1, FSTL1, BSG, SFTPB, DAP, ACTN4, TOR4A, RBPMS, RRAS2, PCGF3, DDR2, CXCL10,
AUH, SLC4A4, NT5DC2, NARS2, NINL, SLC23A2, TFF1, SLC16A1, SEMA4A, OLFM1, CLTB, GABRE, GPI, RCOR1, GTF2I, NKX2-1, GALNT7, TIMELESS, KLF4, CTBP2, CCL4, PLS3, PAX5, BCAR3, MMP12,
MTHFD1, HSPA4, ANXA6, RHOF, CIT, NFE2L3, LYST, PRF1, SRD5A1, CELSR1, MXRA7, SLC25A1, RRM2, UNC13B, GNG12, GLO1, AHCYL2, FAM3C, LIMA1, KLRK1, LMNB2, ADAM10, EEF1A2, HLA-DPA1, REEP5,
CCDC68, CD8A, FARP1, RPL10, LGALS13, PIGB, KCNK3, SDHA, CALD1, FCER2, LMO3, HOOK2, RUSC1, TPM4, PPP4R3A, NKG7, TMEM230, CAPNS1, RTN2, RAB20, NEFH, RET, PTGER4, WLS, ALPL,
TCF7L2, DICER1, PHF10, CAPRIN1, IGFBP4, TIMM13, ESYT1, L1CAM, FNBP1L, LYPD3, DMXL2, TTN, HDHD5, ITPR1, STX3, CD99, P4HB, SHMT2, FHOD1, ANXA10, UTRN, GAB2, ACTB, FOCAD, CEACAM5,
YBX3, STK39, ESRP2, SNAP25, PGAM1, CD55, SHROOM2, GZMK, RPS6KA5, EGLN3, COL5A1, DGKD, ORC1, PDE10A, GNMT, PLAAT3, CTNNA1, DSP, MTCL1, TUT4, CST7, RAB1A, SGPP1, CYP2B6, HLA-B

Decreased expression (250):
LCN2 ANO10 CXCL8 CCL20 USP7 POLR2D TNFAIP3 HTRA1 ANPEP PITX3 MT1X FAM107A SCRG1 GAPDH SRPX TSPYL5 CRYAB LTF MMP7 F3 KRT14 UGT2B28 ADAMTS1 CDH2 CPVL
CTSD CFB KRT5 APOD LSM5 OLFM4 G0S2 THBS1 FABP7 SCG5 PLCB1 CSTA KLF10 C1orf54 PROM1 RGS4 TFPI2 PLTP MFAP3L ASRGL1 ESR1 GPM6B CHRDL1 ARID4A APOC1
KRT23 AQP1 ACKR1 CLGN TXNDC9 TIMP4 CFI PTK2B UCP2 ROBO1 MLF1 MT1F SORBS1 FAR2 APOB TRPS1 PDLIM4 MCUB SLC26A2 HBB MDK RPS27L TCN1 AKR1C3 ANXA1
MT1E GABRP CYP1B1 DNAJB1 CDCP1 IL1R1 BEX4 TATDN2 CYBA ELF1 BCL2A1 SCGB2A1 PDCD4 GPX7 S100A8 ARMCX1 ELK3 PENK CXCL2 ICAM2 SOX10 STEAP1 BBX PDGFC KDELR3
AGT MAMLD1 PCOLCE2 MT1M FABP4 LAMC2 GPNMB CSRP2 RRAGD NME5 ATF3 DKK1 RELN CSRP1 INHBA EFNB2 HSD17B12 UGCG HP MMP8 CASP10 ALG5 NME4 LYPD1 XPNPEP1
PIK3R1 ALCAM XIC ATP7B AKR1C2 GSTO1 PECR VCAN MT1HL1 LIMS1 C3 IQGAP2 ARL4A ZIC1 GOLT1B VWA5A SNRPG SELPLG HIGD1A NRN1 THBS2 QPCT SERPINA3 BCAT1 BEX3
PHLDA1 NPY1R SERPINF1 IFI6 CAMP EIF4E2 GLOD4 CXCL3 DHRS2 BTBD1 PLEKHB1 DOK5 FZD6 LGR5 ARPC4 COBL PLSCR1 CD52 NGRN PRAME EFHC2 ZFP36L2 COX7A1 AHSG MFAP5
HBD CLDN5 CHI3L1 MX2 HSPH1 WASHC3 APOC2 REG3A NNMT NSL1 REG1A ZNF329 ZNF410 GTF3A CPQ SGCE ELOVL2 ID4 TSNAX GPX3 APOH DMAC2L IFI27 VAV3 NRCAM
PLIN2 SMAD2 CDC42 S100B AKR1C1 SYNM LMO2 BBLN ADH1B MKKS ATP5MG SRGN SEMA5A FPR1 EMX2 FST SQOR SNX19 PTPRG ATP5F1E UQCRH LZTFL1 TPST1 INPP4B MGP
CCNH MANSC1 MNAT1 MAP1LC3B NDUFA9 RAB5A SLC25A14 METTL5 MT1G SLPI ADD3 MS4A4A CDC42SE1 GMFG ISG20 RDH14 DPT CD36 CLINT1 CXCL1 GAD1 GAS6 DGKA TMEM231 IL13RA2

Gene set: VSIR
V-set immunoregulatory receptor (NCBI Entrez Gene Database, 64115)
Link: https://ncbi.nlm.nih.gov/gene/64115
